Organism: Homo sapiens
Source: Harmonizome dataset Tahoe Therapeutics Tahoe 100M Perturbation Atlas
Set type: drug perturbation
Association: gene-drug perturbation associations by differential expression of gene following drug perturbation
Measurement: gene expression by RNA-seq

Increased expression (100):
FN1 COL6A3 PABPC1 ATP13A3 SPARC MYH9 SMAD3 VEGFA SPAG9 GOLGA4 ZFAND3 DST POSTN PTK2 RBM39 UBA6 KMT2E ARRDC3 RASA2 EEF2 SBF2 TRIO PPP2R2A COPA RNF145
GNAI3 ADAM17 MLF1 NPM1 TNIP1 KMT2C FAT1 FXR1 ICAM1 TFPI KIF1B CCNL1 AFAP1 ZNF148 NFIX TSC22D2 FOXJ3 SFPQ PSME4 SRPK2 SHB CADM1 NBAS BCLAF1 TFG
LAMC1 HSP90AB1 TOP2B COL4A1 KLF7 ADAM9 CLINT1 TMF1 GLS2 HIVEP2 USP3 PCBP2 TMEM39A ITGB1 QKI MARCHF6 MED13L P4HA1 ARHGAP29 PCM1 ARHGEF12 SREK1 EIF4G2 RLF FCHSD2
PUM2 SUCO MLLT10 SLMAP DPYSL3 HMGA2 EVI5 SKIC3 ARF4 SPTBN1 USP24 SRRM1 MKLN1 NOTCH2 PSMD14 CYLD SPOCK1 NKTR MSN PHIP MAP3K5 TXNRD1 LAMB1 JMJD1C FNBP1L

Decreased expression (100):
- HSPA5 (heat shock protein family A (Hsp70) member 5)
- GAPDH (glyceraldehyde-3-phosphate dehydrogenase)
- HSP90B1 (heat shock protein 90 beta family member 1)
- IGFBP3 (insulin like growth factor binding protein 3)
- CXCL8 (C-X-C motif chemokine ligand 8)
- MT2A (metallothionein 2A)
- TMSB10 (thymosin beta 10)
- NDRG1 (N-myc downstream regulated 1)
- IER3 (immediate early response 3)
- ENO1 (enolase 1)
- CDH13 (cadherin 13)
- VIM (vimentin)
- COL1A1 (collagen type I alpha 1 chain)
- SERPINE1 (serpin family E member 1)
- RPL35A (ribosomal protein L35a)
- TMEM158 (transmembrane protein 158)
- LGALS1 (galectin 1)
- HLA-B (major histocompatibility complex, class I, B)
- RPS8 (ribosomal protein S8)
- TPT1 (tumor protein, translationally-controlled 1)
- CALR (calreticulin)
- FTL (ferritin light chain)
- TIMP3 (TIMP metallopeptidase inhibitor 3)
- STC1 (stanniocalcin 1)
- GBE1 (1,4-alpha-glucan branching enzyme 1)
- F3 (coagulation factor III, tissue factor)
- EXT1 (exostosin glycosyltransferase 1)
- COL1A2 (collagen type I alpha 2 chain)
- S100A9 (S100 calcium binding protein A9)
- IFI6 (interferon alpha inducible protein 6)
- FBN1 (fibrillin 1)
- FTH1 (ferritin heavy chain 1)
- AHNAK (AHNAK nucleoprotein)
- RPS6 (ribosomal protein S6)
- INHBA (inhibin subunit beta A)
- SERPINE2 (serpin family E member 2)
- RPL30 (ribosomal protein L30)
- ACTG1 (actin gamma 1)
- OSMR (oncostatin M receptor)
- VCL (vinculin)
- COL6A2 (collagen type VI alpha 2 chain)
- RPL23 (ribosomal protein L23)
- ZBTB20 (zinc finger and BTB domain containing 20)
- PFKFB4 (6-phosphofructo-2-kinase/fructose-2,6-biphosphatase 4)
- RPL26 (ribosomal protein L26)
- CANX (calnexin)
- TPM4 (tropomyosin 4)
- TGFBI (transforming growth factor beta induced)
- LOC112694756 (uncharaterized LOC112694756)
- S100A6 (S100 calcium binding protein A6)
- RPL34 (ribosomal protein L34)
- PDLIM5 (PDZ and LIM domain 5)
- ASPH (aspartate beta-hydroxylase)
- COL5A1 (collagen type V alpha 1 chain)
- ERRFI1 (ERBB receptor feedback inhibitor 1)
- S100A10 (S100 calcium binding protein A10)
- RPS12 (ribosomal protein S12)
- RPLP1 (ribosomal protein lateral stalk subunit P1)
- RPL19 (ribosomal protein L19)
- HILPDA (hypoxia inducible lipid droplet associated)
- SQSTM1 (sequestosome 1)
- RPL28 (ribosomal protein L28)
- PSD3 (pleckstrin and Sec7 domain containing 3)
- PTGS2 (prostaglandin-endoperoxide synthase 2)
- ST3GAL1 (ST3 beta-galactoside alpha-2,3-sialyltransferase 1)
- RPL37A (ribosomal protein L37a)
- TM4SF1 (transmembrane 4 L six family member 1)
- IFITM3 (interferon induced transmembrane protein 3)
- IL6 (interleukin 6)
- RACK1 (receptor for activated C kinase 1)
- MARCKS (myristoylated alanine rich protein kinase C substrate)
- RPS20 (ribosomal protein S20)
- PTMA (prothymosin alpha)
- RPL12 (ribosomal protein L12)
- UBC (ubiquitin C)
- TMSB4X (thymosin beta 4 X-linked)
- CD44 (CD44 molecule (IN blood group))
- ABI3BP (ABI family member 3 binding protein)
- EIF1 (eukaryotic translation initiation factor 1)
- HLA-A (major histocompatibility complex, class I, A)
- P4HB (prolyl 4-hydroxylase subunit beta)
- ARL4C (ARF like GTPase 4C)
- RPS19 (ribosomal protein S19)
- B2M (beta-2-microglobulin)
- RPS3 (ribosomal protein S3)
- RPS25 (ribosomal protein S25)
- DPYD (dihydropyrimidine dehydrogenase)
- SPDYA (speedy/RINGO cell cycle regulator family member A)
- LIMS1 (LIM zinc finger domain containing 1)
- RPS11 (ribosomal protein S11)
- P4HA2 (prolyl 4-hydroxylase subunit alpha 2)
- LOXL2 (lysyl oxidase like 2)
- CLMP (CXADR like cell adhesion molecule)
- RPL8 (ribosomal protein L8)
- SLC39A14 (solute carrier family 39 member 14)
- LRRFIP1 (LRR binding FLII interacting protein 1)
- RPL36 (ribosomal protein L36)
- TIMP1 (TIMP metallopeptidase inhibitor 1)
- ISG15 (ISG15 ubiquitin like modifier)
- MTDH (metadherin)

Set: Perindopril (erbumine)_HS-578T
Perindopril (erbumine) perturbation in HS-578T cell line (Tahoe Therapeutics)
